Gene list: genistein-1073
Species: Homo sapiens
Database: Harmonizome dataset CMAP Signatures of Differentially Expressed Genes for Small Molecules
Set type: small molecule perturbation
Association: gene-small molecule associations by differential expression of gene following small molecule perturbation
Measurement: gene expression by microarray

Increased expression (100):
MYL12A, SMCO4, DNAJC12, RAD17, UNC119, PEX14, GLI3, RPS2, TNFAIP1, DND1, STX2, NAT9, MAP3K14, KLHL22, S100A11, TMEM80, SMC2, ACTL6A, FAM53B, TSPAN31, RRP12, STAM2, SESN1, FBXW7, MYBL1,
ISOC1, ZNF3, CYP20A1, SCAMP1, KLF5, CENPQ, TWF2, TPCN1, SVIL, INSIG1, EXOC7, DNAJB9, DHRS2, SPAG4, AP4S1, C1GALT1, ITM2B, MANEA, ATG13, PHLDA1, SSR2, MTOR, MAGEF1, SLC66A2, CBY1,
SLC33A1, RP2, ELF1, NAP1L1, SLC38A10, ARMCX3, TMA16, PDLIM7, HSD17B8, OGFR, TUSC2, PDE4DIP, AZI2, GFOD1, DDX52, CIC, ARMCX1, HOMER2, KLHL2, STEEP1, RFK, TIPARP, NDRG4, GALK2, KIF3C,
ZBED1, SMOX, CPT2, NIPAL2, GNL1, TBCD, SEC23B, PPP2R5D, BRAF, AREG, NPM3, BCL2L11, SND1-IT1, MADD, SOCS5, PDGFB, CHAC1, ACOT8, INO80B, RLIG1, SIAH1, SGK1, CNKSR1, EGR3, PMAIP1

Decreased expression (98):
- ANKZF1 (ankyrin repeat and zinc finger peptidyl tRNA hydrolase 1)
- AP1B1 (adaptor related protein complex 1 subunit beta 1)
- ARHGAP11A (Rho GTPase activating protein 11A)
- ARHGEF3 (Rho guanine nucleotide exchange factor 3)
- ARHGEF5 (Rho guanine nucleotide exchange factor 5)
- ARMC7 (armadillo repeat containing 7)
- ASH1L (ASH1 like histone lysine methyltransferase)
- ASPHD1 (aspartate beta-hydroxylase domain containing 1)
- ATAD5 (ATPase family AAA domain containing 5)
- BATF (basic leucine zipper ATF-like transcription factor)
- C1orf56 (chromosome 1 open reading frame 56)
- C2CD2 (C2 calcium dependent domain containing 2)
- C5 (complement C5)
- CALHM2 (calcium homeostasis modulator family member 2)
- CARS2 (cysteinyl-tRNA synthetase 2, mitochondrial)
- CBR3 (carbonyl reductase 3)
- CIRSR (corepressor of RBPJ and splicing regulator)
- CLASRP (CLK4 associating serine/arginine rich protein)
- CNP (2',3'-cyclic nucleotide 3' phosphodiesterase)
- COG4 (component of oligomeric golgi complex 4)
- CPAP (centrosome assembly and centriole elongation protein)
- CTNNBL1 (catenin beta like 1)
- DENND4C (DENN domain containing 4C)
- DGKD (diacylglycerol kinase delta)
- DNA2 (DNA replication helicase/nuclease 2)
- EDC4 (enhancer of mRNA decapping 4)
- EFNA1 (ephrin A1)
- FAM32A (family with sequence similarity 32 member A)
- FBXO46 (F-box protein 46)
- FHIP2B (FHF complex subunit HOOK interacting protein 2B)
- GALNT6 (polypeptide N-acetylgalactosaminyltransferase 6)
- GCC1 (GRIP and coiled-coil domain containing 1)
- GHR (growth hormone receptor)
- GTF2F2 (general transcription factor IIF subunit 2)
- GTF2I (general transcription factor IIi)
- HCFC2 (host cell factor C2)
- HOXC11 (homeobox C11)
- ID1 (inhibitor of DNA binding 1)
- IDH1 (isocitrate dehydrogenase (NADP(+)) 1)
- IFNGR2 (interferon gamma receptor 2)
- IFT88 (intraflagellar transport 88)
- INF2 (inverted formin 2)
- IRAK4 (interleukin 1 receptor associated kinase 4)
- IREB2 (iron responsive element binding protein 2)
- ISG15 (ISG15 ubiquitin like modifier)
- KCTD15 (potassium channel tetramerization domain containing 15)
- KDM5C (lysine demethylase 5C)
- KMT5A (lysine methyltransferase 5A)
- LAMB2 (laminin subunit beta 2)
- LCP1 (lymphocyte cytosolic protein 1)
- LRIG1 (leucine rich repeats and immunoglobulin like domains 1)
- LRRC42 (leucine rich repeat containing 42)
- LUC7L (LUC7 like)
- LYPD3 (LY6/PLAUR domain containing 3)
- MACO1 (macoilin 1)
- MAFG (MAF bZIP transcription factor G)
- MFHAS1 (multifunctional ROCO family signaling regulator 1)
- MIF (macrophage migration inhibitory factor)
- MOCS3 (molybdenum cofactor synthesis 3)
- MTCH1 (mitochondrial carrier 1)
- MYLIP (myosin regulatory light chain interacting protein)
- NDUFA9 (NADH:ubiquinone oxidoreductase subunit A9)
- NSD1 (nuclear receptor binding SET domain protein 1)
- NUAK1 (NUAK family kinase 1)
- OFD1 (OFD1 centriole and centriolar satellite protein)
- P2RY6 (pyrimidinergic receptor P2Y6)
- PDZRN3 (PDZ domain containing ring finger 3)
- PEX12 (peroxisomal biogenesis factor 12)
- PMCH (pro-melanin concentrating hormone)
- POLR1E (RNA polymerase I subunit E)
- PPP1R3C (protein phosphatase 1 regulatory subunit 3C)
- PPP6R3 (protein phosphatase 6 regulatory subunit 3)
- RAB32 (RAB32, member RAS oncogene family)
- RBM15B (RNA binding motif protein 15B)
- REPS2 (RALBP1 associated Eps domain containing 2)
- ROBO1 (roundabout guidance receptor 1)
- SAMHD1 (SAM and HD domain containing deoxynucleoside triphosphate triphosphohydrolase 1)
- SLC12A7 (solute carrier family 12 member 7)
- SLC16A6 (solute carrier family 16 member 6)
- SLC25A40 (solute carrier family 25 member 40)
- SLC27A6 (solute carrier family 27 member 6)
- SMA4
- SP140L (SP140 like nuclear body protein)
- SYTL2 (synaptotagmin like 2)
- TBL3 (transducin beta like 3)
- TEDC2 (tubulin epsilon and delta complex 2)
- TET3 (tet methylcytosine dioxygenase 3)
- THAP4 (THAP domain containing 4)
- THRAP3 (thyroid hormone receptor associated protein 3)
- TRAF5 (TNF receptor associated factor 5)
- TRAPPC2 (trafficking protein particle complex subunit 2)
- TSPAN15 (tetraspanin 15)
- TXNL4B (thioredoxin like 4B)
- ZNF165 (zinc finger protein 165)
- ZNF675 (zinc finger protein 675)
- ZNF721 (zinc finger protein 721)
- ZNF91 (zinc finger protein 91)
- ZNHIT2 (zinc finger HIT-type containing 2)
